Organism: Mus musculus (genes given as human orthologs)
Source: ChEA3 benchmark signatures
Content: genes that go up after a single transcription factor is knocked out, knocked down or overexpressed (GEO study)

Genes (218):
AADAT ACOT13 ACSL5 ADH1A ADH4 ADIPOR2 AFM AGXT AIFM1 ALAD ALAS2 ALDH9A1 AP3M1 APCS APOC2 AQP8 ASGR2 ASIC2 ATP5F1C ATP6V0B AZGP1 B3GALT2 BCKDHB BHMT BHMT2
C4BPA C9 CCNL2 CEBPB CELA1 CFHR1 CHCHD3 CHRNA1 CHUK CISH CNPY2 COPS9 COQ3 COX16 COX4I1 COX7A2 COX7B CPN1 CPOX CRYZ CSTB CTSH DCN DDC DLD
DSCAML1 ECH1 ECI1 EHHADH ELOVL1 ELOVL2 ELOVL5 ENPP2 ENTPD4 ETFDH ETHE1 F10 F13B FABP2 FABP5 FDFT1 FERMT2 FGGY FHIT G6PC1 GAMT GAS2 GCLC GCLM GGNBP1
GJB1 GLRX GNG5 GPATCH2 GPS1 GSTK1 GSTM2 GSTM3 GUCY2EP H2AC16 H3C3 HAGH HAO2 HGFAC HIGD2A HK1 HMGCS1 HOXD9 HP HPCAL1 HPGD HRG HSD17B2 HSPBP1 HSPE1
HTATIP2 HTR5A HTRA2 IDI1 LACTB2 LAMTOR5 LBP LIPC LONP2 LPL MAGED1 MBL2 MCEE MCFD2 ME1 MEIG1 MFSD1 MGST1 MIA2 MOCS2 MPP1 MRAP MRPL13 MRPL23 MRPL27
MRPL30 MSMO1 MT1A MT2A NDFIP1 NDUFAB1 NDUFB11 NDUFB3 NDUFB9 NDUFS3 NHP2 NIT2 NR1H4 OCEL1 ORM1 OSBPL1A OTC PCBD1 PCBD2 PEMT PGRMC1 PHLDA1 PIPOX PLBD1 PLPP3
PPIB PRODH2 PRXL2A PSEN2 QDPR RAB18 RAD51B RAN RBBP7 RBP1 RETREG1 RIDA RNF181 ROPN1L RPL10A RPL13 RPL22L1 RPL23A RPL3 RPL36 RPL7 RPS27A RPS5 RSRP1 RTN4
RUNDC3A SAMD10 SAR1B SAT1 SCARB1 SEC11C SEC61B SEC61G SELENOS SERPIND1 SH3PXD2A SIGMAR1 SNRPD2 SOCS2 SOD2 SPRYD4 SPTSSA SRSF2 SRSF5 STX2 SUCLG1 TAT TFPI2 THRSP TIMM23
TMCO1 TMEM150A TMEM176A TMEM59 TPMT TRIM43B TUFT1 UGT1A10 UPP2 UQCRB UQCRC2 UQCRH UROS VMP1 VPS28 VPS41 VPS51 VTN

Experiment: CLOCK MUT MOUSE GSE454 CREEDSID GENE 1530 UP
